Organism: Mus musculus
Source: Enrichr library RNAseq Automatic GEO Signatures Mouse
Set type: genes differentially expressed between conditions of a GEO RNA-seq study

Up-regulated or higher (250):
AC149090.1, Adgrg1, Adgrl2, Aff4, Akap13, Angpt1, Anxa9, Apbb1, Apoe, Aqp1, Arhgap45, Arid4a, Arnt, Atat1, Atf3, Atp10d, Atp2a3, Atp2b4, Birc2, Bltp1, Btc, Btg2, Ca1, Ca2, Cabin1,
Cbfa2t3, Ccl3, Ccl4, Ccnl1, Ccnl2, Ccnt1, Ccpg1, Ccrl2, Cd55, Cd69, Cdkn1a, Chic1, Chil5, Chrnb1, Clcn3, Clk1, Clk4, Cmpk2, Coq8a, Cpa3, Ctla2a, Ctla2b, Ctsf, Ddah2, Ddx3y,
Dnajb1, Dnajb9, Dst, Dusp10, Dusp2, Dusp6, Dyrk3, Eeig1, Efcc1, Egr1, Elk4, Hlf, Etnk1, Eya1, F2r, Fam110a, Fbxo30, Fbxo8, Fcer1a, Fcho2, Fgd2, Flt3, Fosb, Frmd8, Frrs1,
Gab1, Ganc, Garre1, Gata2, Gcnt2, Gcsam, Gdi1, Gem, Gimap6, Gm16867, Gm42669, Gm42927, Gm8113, Gna11, Gse1, Gsn, H1f2, H2-Aa, H2-Eb1, H2-K1, H2-Q10, H2-Q6, H2-T23, H2ac18, H2ac25,
H2bc4, Hdac11, Hes1, Hid1, Ier2, Ighm, Igkc, Igkv10-94, Il10, Il17re, Inpp4a, Itgam, Itpr2, Jchain, Jmjd1c, Jun, Junb, Jund, Kctd12, Kdm2a, Kdm6b, Khdc4, Kit, Klf10, Klf11,
Klf6, Klhl4, Klhl42, Kmt2c, Letm2, Lgals4, Lpin1, Ltb, Ltbp3, Lyrm9, Lysmd3, Med12l, Mef2d, Mfap1a, Mfsd2b, Mllt3, Mlxip, Mmrn1, Mpl, Ms4a2, Msi2, Mxd1, Myct1, Neurl3, Nfat5,
Nfatc2, Nfkbia, Nfkbid, Nfkbiz, Nipbl, Nr4a1, Nwd1, Ogt, Pcmtd2, Pcna-ps2, Pde4b, Pear1, Phactr2, Phip, Pitpnc1, Pld3, Pld4, Plekhb2, Plk2, Plscr4, Pnisr, Podnl1, Ppp1r15a, Ppp1r18, Prss34,
Psd4, Tns1, Rab37, Rasgef1b, Rbm39, Rbm45, Rbm5, Rel, Rgl2, Rgs1, Rgs2, Rnaset2b, Zfp36, RP23-385G14.1, Rsph3a, Rsrp1, Samd9l, Saraf, Satb1, Selenop, Setdb1, Sgms1, Shisa5, Skil, Slc18a2,
Slc25a37, Slc30a9, Slc38a12, Smad7, Snhg11, Socs5, Spag9, Spns2, Spo11, Spty2d1, Sqstm1, Srebf2, Srrm2, Stat5a, Stk17b, Sugp2, Tagap1, Tbxas1, Tecpr1, Tfdp2, Tgm2, Tgoln1, Tia1, Tiparp, Tle2,
Tmem191, Tmem72, Tmem87a, Tnfaip3, Tob1, Tom1l2, Tor4a, Tox, Trrap, Uba7, Ulk1, Usp3, Vgll4, Washc2, Xlr3b, Zbtb20, Zbtb21, Zcchc2, Zfp263, Zfp358, Zfp36l1, Zfp553, Zfp945, Zfyve27, Zyx

Down-regulated or lower (250):
1810009A15Rik, Aars1, Ada, Adsl, Agpat5, Ahcyl, Aifm1, Aimp2, Anp32b, Apex1, Asns, Atp5mc1, Atp6v0c-ps2, Aunip, Banf1, Bop1, Brca1, Brix1, Bub1, Canx, Capza1-ps1, Cct3, Cct4, Cct5, Cct7,
Cct8, Cdc123, Cdc45, Cdk4, Chchd4, Cinp, Cks1b, Cmss1, Cndp2, Coa3, Cox5b, Cpsf3, Cpsf4, Ctps1, Ddx1, Ddx39a, Ddx56, Dis3, Dnajb11, Dnph1, Dtl, Dynlt1b, Eef1d, Eef1g, Eeig2,
Lbp, Eif2b3, Eif2b4, Eif2s1, Eif2s2, Eif3g, Eif3i, Eif3j1, Eif4a1, Eif4e, Eif4ebp1, Eif5a, Eif6, Emilin2, Eno1b, Erh, Ermard, Exo1, Exosc1, Exosc7, Exosc8, Farsb, Fbl, Fcf1, Fen1,
Fignl1, Fkbp4, Gart, Gbp2b, Gcsh, Glo1, Glo1-ps, Cycs, Gm6311, Gm7666, Gmnn, Gnl3, Got2, Gpc3, Gpn1, Grpel1, Grwd1, Gtse1, H2af-ps2, H2az1, Hacd2, Hat1, Haus1, Hax1, Hells,
Hmgn2-ps, Hnrnpa1, Hspa14, Hspd1, Hspe1, Idh3a, Impdh2, Ipo5, Isyna1, Jagn1, Kars1, Ldha, Lig1, Lman1, Lyar, Macroh2a2, Manf, Mars1, Mcm2, Mcm4, Mcm6, Mcm7, Mdh2, Me2, Meiob,
Mif, Mrpl12, Mrpl13, Mrpl17, Mrpl18, Mrpl19, Mrpl36, Mrpl42, Mrpl44, Mrpl45, Mrpl47, Mrps18b, Mrps27, Mtbp, Naa15, Nap1l1, Nars1, Nasp, Ncf4, Ndc1, Drg1, Ndufv2, Nhp2, Nme1, Nme2,
Nol11, Npm1, Nucleolin, Nudc, Nudt1, Nuf2, Nup37, Nup93, Nxt1, Pa2g4, Park7, Pbdc1, Pbk, Pcna, Pdia3, Pdss1, Pgk1, Phb1, Piga, Pik3r3, Pin1, Pno1, Rpa2, Polr1d, Polr2f,
Ppa1, Ppat, Ppia, Ppil1, Prdx1, Psat1, Psma3, Psma4, Psma6, Psmb7, Psmc3, Psmc5, Psmd13, Psmd14, Psmd6, Psmg1, Pter, Ptges3, Ptma, Qdpr, Qng1, Rab27a, Ran, Ranbp1, Rars2,
Rbmxl1, Rcc1, Rdx, Recql, Rfc4, Rnps1-ps, Rpa3, Rpp30, Rps2-ps10, Rps6-ps4, Rps8, Rpsa, Rrp15, Rsl24d1, Ruvbl2, Sarnp, Sec23b, Set, Shmt1, Skic8, Slc25a5, Slc28a2, Snrnp40, Spryd4, Srm,
Syce2, Tagap, Tbcb, Tcp1, Tefm, Tfdp1, Tgfbi, Thbs2, Timcc, Timm8a1, Tipin, Tmem242, Tomm5, Tpi1, Tsfm, Tuba1b, U2af1, Ubr7, Umps, Utp4, Vdac2, Vps25, Wdr18, Wdr75, Rad51

Gene list: Lrp5 Lrp6 Maintaining Self-Renewal GSE122635 1
Study: GSE122635
